Organism: Homo sapiens
Source: Harmonizome dataset CMAP Signatures of Differentially Expressed Genes for Small Molecules
Set type: small molecule perturbation
Association: gene-small molecule associations by differential expression of gene following small molecule perturbation
Measurement: gene expression by microarray

Increased expression (100):
TBL2 TOP3B IFT70A SIT1 NRG1 GRB7 PAX2 CHRNG LOC284244 TRMT9B HOXB1 NACAD AGTR2 ICA1 LAT2 KLRG1 SORBS2 C14orf93 CYP1A1 ERN2 CLIC3 ZMYND8 PACRG FRMPD1 MMP16
TBXA2R MRPS18C ZC3H7B PTPN11 MDM2 PCDHB17P TRD PSG1 CCDC181 MPZ DCC GYG2 TCL6 ALOX5AP CLEC1B FOXO4 OMD SRGAP3 TNFRSF25 PTPRH DAPK2 PRB4 AKAP7 PIK3IP1 NCR2
H2BC15 CNGB3 RGS5 TRMO DACH1 PTEN OAS1 TRPC1 PRDM2 MAP3K7CL SEC24D HPR PRB1 IL6 PIP CXCL3 INKA2 OR2B6 CD82 PDE4B SPTAN1 PML ALK HOXB5 OPRPN
MUC6 UPF3A QPCTL LOC100129648 ST3GAL5 TCP11 RAB11FIP3 KIF5C MSL3 LILRA4 KSR1 ELOVL5 CSHL1 RPS3A AGT SEMA6A TAS2R1 FXYD2 NDUFAF5 LEFTY2 ABCA2 UBA6 GRTP1 MTMR3 MAPRE3

Decreased expression (100):
POLR1F, METTL16, KCTD15, SH2D4A, DNMBP, H2AC17, PTK6, CLN6, ANXA2P3, ZNF606, FAM50B, LRIG2, SMAD7, WDR18, GPRIN2, OVGP1, GABPA, CPA4, GTF2I, STIM1, FRS2, IFIT2, ATAD5, KLK6, KLF2,
IL15RA, RRN3, HIRA, DENND4A, RCBTB2, HOXA4, HOXA1, RECQL4, WDR33, NT5M, PTX3, PARM1, MEIS3P1, LRRC61, PARP4, GMEB1, MAP3K6, PLEKHA6, VRK2, FAM114A2, ADRB2, ZNF668, MKS1, TUBGCP5, CGREF1,
CRISPLD2, DDX31, ZNF354A, GNAZ, GPR3, SAYSD1, DNAJC17, ZNHIT2, TNFSF13, CASD1, IFI6, TOR3A, STEAP4, LYRM2, PLD3, PKD1L1-AS1, SLC39A1, CCZ1B, MFGE8, RPGR, KLHL28, MED24, WNT7A, INF2, PPP4R3B,
CLEC16A, PPCS, LOC390998, KCNN1, WDR43, WDR6, CCN2, RIN1, CLDN11, GRPR, ENTPD5, TUBA3C, PEG3, LANCL2, NABP1, IFNAR1, CDC42EP1, CCDC47, NDP, ALKBH4, PTPRS, JCAD, PXDC1, GTF3C5, MICAL1

Set: bufexamac-5090
